Organism: Homo sapiens
Source: Harmonizome dataset CMAP Signatures of Differentially Expressed Genes for Small Molecules
Set type: small molecule perturbation
Association: gene-small molecule associations by differential expression of gene following small molecule perturbation
Measurement: gene expression by microarray

Increased expression (100):
TNKS, KCNF1, C10orf95, ITIH2, CYP27A1, FLVCR2, APBB2, SORBS2, CHD9, MED25, MYH13, PCDH11X, CD68, CRYBB1, SLC35F6, OR10J1, CDH4, TP53I11, PRKCE, EZH1, MCF2L, RBM12B, CHST7, ERG28, NR0B1,
CHRNA4, GPATCH2L, GNA11, FLJ11292, ACADS, GATA6, RHO, LOXL2, AP4E1, CNNM4, AKAP8L, HOXB3, SRPK2, C11orf16, ZNF639, POU5F1P3, RUFY3, IL27RA, MECOM, PCDHGA8, COPE, DYNC2H1, PDE4DIP, FBXL2, TYRP1,
COL6A2, LPAR3, MS4A2, TYR, PHF8, HES2, PLCH1, ANGPTL7, GTPBP1, GRM8, VPS9D1, MDFI, SLC6A20, CAV2, RAP1GAP, CDKL1, HCFC1, HEG1, RAD51B, IL36RN, HR, MOS, EPYC, MTCL2, REC8,
RAP1GAP2, RPS11, RPS6KA6, CACNA1G, SLC28A1, GJA4, NOX1, CYP4F8, OGFR, ANK3, TSPAN2, IL37, PLSCR2, SLC66A1, HNMT, SLC9A2, FABP1, RAB6B, CLDN17, HSPB6, CYP4F11, BIN1, AGER, LAMA2, FGL1

Decreased expression (100):
KIF17, APOBR, GALK2, MICALL2, PDPR, CBL, MAP3K14, SERPINB10, ME3, DOK3, PARP16, PGGT1B, ZNF813, ALKBH4, ELOA2, NMD3, PHC1, PIP4K2C, ITPKB, ZNF74, UGGT1, FLT4, IKZF5, B4GALT2, DYNC2LI1,
TXLNG, IP6K1, PDLIM2, DOLK, RHBDF2, PWAR5, USP5, SERPINI2, ADAM15, ADPRM, JMJD4, DEPTOR, GNB1L, POMZP3, ZNF667, PLA2G12A, CASD1, PRKAR2B, CYP27B1, BRIP1, ACTR8, CHRNA5, TUBA3C, FHIP2B, HYAL3,
THRAP3, STX5, HMGA2, GRAMD1B, PSAT1, NOD1, METTL16, MANSC1, LY75, RINT1, TM6SF1, TAF1A, ACO1, ARHGAP10, LILRB4, TCTA, OSGEPL1, DAAM1, MINDY3, CTSO, ZDHHC14, DHRS7B, SOAT1, ARSB, TPK1,
KCTD15, SMUG1, MBTD1, ZNF76, SOX12, DDN, GMEB1, POM121L2, GALNT12, POMGNT1, CLCF1, SEMA3G, ZNF227, MBTPS2, RPS6KA4, TOPORS, ZNF696, SLC38A6, ASB13, C11orf71, ZMAT5, ECI2, DNA2, MXD3, DDX54

Gene list: tinidazole-2568
